Silenced gene: SIPA1L3
Species: Homo sapiens
Database: CM4AI KOLF21J CRISPRi Gene Perturbation Atlas, Harmonizome

Up-regulated genes (261):
PLA2G2A, TRIM73, PTGER1, UBL4B, WDR90, ERICH6B, FBXO39, HPGDS, TGM7, C1orf141, GLIPR2, APOH, USP9X, CCDC18, OVOL3, SPAG16, VTN, DNAJC5B, TP73, MITD1, GBP1, CCDC170, KMT2D, SEMA4G, MIA,
RNASE6, MPO, AIFM3, TAFA5, EPHA10, CHRNB3, RBIS, TRA2B, SHLD2, FAM167B, HSD17B1, NPBWR1, TM4SF4, SMIM12, TNFSF18, SP9, PTGR2, FHAD1, FAM151A, DCAF12L2, MKI67, CD177, NUP155, CACNG2, TNFSF9,
VSTM2B, SLC6A20, SCN3A, DLL4, MAGEB17, LORICRIN, CLCN1, EOLA1, ARSI, H3C13, CCDC154, TDRD9, PRR29, TOP3A, TUBA4B, CCDC124, THPO, MOGAT3, TAF11, COL6A5, ADGRF4, EPX, PREX1, MAP3K19, EBF2,
CFAP157, C11orf52, SLC22A24, NEU4, FZD9, VWA3A, FLYWCH2, P2RX1, ROPN1, PRKAG1, ABLIM3, CBX8, SPATS1, EFNB3, TSPAN19, TGM2, KASH5, CD70, ACIN1, TSSK1B, STK24, FSHR, GPAT2, GTSF1, PIK3C2G,
SERPINA5, TNR, PSCA, ADGRE3, HSD17B13, ZBTB12, HNF1B, PENK, DCST1, CTRB1, PRSS22, TAF9B, SLCO2B1, MCHR1, WNT9B, ACADSB, MYZAP, TMEM40, CDC14B, ATP5MC1, MYOT, EVPLL, SHC4, SLC5A9, POC1B-DUSP6,
PCDHAC2, RNF17, SNX31, GNAT3, FAM171A2, NCK2, PXDC1, FUNDC1, LDHAL6B, TAC1, STRC, RPIA, IFNL4, ATP11C, ITGA11, CD320, RTL5, IL23R, POPDC2, SOWAHB, OR56A5, SLC35C1, FAM107B, IL4, CALCA,
MBTPS2, CNTFR, GIMAP4, CFB, EIF4E1B, TMEM212, PER1, PARVG, DBH, NKX2-2, UQCRH, MEP1B, KLHL35, KLK7, ZPLD1, IKZF1, ZNF436, CYP4A22, ZDHHC2, MARK2, AMTN, ZNF608, ABCB11, LOC124909439, KCND1,
PRAP1, CYP2C18, CLDN14, ISLR2, TMEM236, VEGFD, IRX1, FETUB, MYH15, PTGS1, BANF2, GFRA3, FOXN4, FGF7, CFAP61, CD109, IL2RB, LTF, IGFBP7, PGR, IL6, DMBX1, ZNF570, GTF2IRD2B, CLUL1,
PCDHA11, FGF16, MGST3, TAF4B, PROC, PLA2G4D, CFAP206, KCNA7, SOCS6, BSND, MMP25, ZBTB42, PITX3, HMGCS2, ATP5MK, DDX43, SPDEF, CIROZ, TEKTL1, ZNF710, SRL, TMEM132C, AVPR1B, AMER2, DSG1,
IL33, LBHD1, MSR1, SLC20A2, SERPINB8, SUGP2, MMP15, METTL24, B4GALT6, CRYZL2P-SEC16B, SPACA5, HEXD, CXorf65, ANKRD13A, HES2, DPRX, LRRIQ3, LCN12, FOXJ1, SIM1, PTGER4, TMEM18, ST6GALNAC2, KCNN4, GSTT2,
ADM, CLNK, MTA1, P2RY2, CFHR4, FRK, ZNF366, TRPV5, GABRR3, FPR3, SMAP1
